# SLC15A1

Organism: Homo sapiens
Source: Harmonizome dataset LINCS L1000 CMAP CRISPR Knockout Consensus Signatures
Set type: gene perturbation
Association: gene-gene associations by differential expression of gene A following perturbation of gene B
Measurement: gene expression by L1000 assay

solute carrier family 15 (oligopeptide transporter), member 1. This gene encodes an intestinal hydrogen peptide cotransporter that is a member of the solute carrier family 15. The encoded protein is localized to the brush border membrane of the intestinal epithelium and mediates the uptake of di- and tripeptides from the lumen into the enterocytes. This protein plays an important role in the uptake and digestion of dietary proteins. This protein also facilitates the absorption of numerous peptidomimetic drugs. [provided by RefSeq, Apr 2010] (NCBI Entrez Gene Database, 6564)

Increased expression (250):
HSPA1A, PLAAT3, SLPI, WDR7, TXLNA, IFI27, IFI6, AMOTL2, SCGB2A2, CFB, KLK10, SCGB2A1, MX1, CP, HMGCS1, TFPI2, CXCL8, SSBP2, HSPA6, CCN2, KRT19, PLK2, SCGB1D2, AMIGO2, XIC,
LIF, ANKRD11, SERPINB2, THBS1, AHNAK2, CXCL2, ASS1, LSM5, RND3, MXRA5, SLC75A1, GADD45A, CTSD, EGR3, H2BC5, LY6E, MYOF, CCNA2, BIK, ISG15, LYPD1, EGR1, MLPH, PAPSS2, MYRF,
FTH1, FN1, CHAC1, GATA6, SOX9, CDKN1A, GREM1, MYO1B, SFN, HMOX1, CEACAM6, GULP1, GAS1, CRABP2, ELF3, SLC12A2, SERPINH1, MUC5B, STIP1, SLC7A11, PEG10, KLK5, H2BC12, GCNT3, ADO,
HMGN3, IFI44L, SFRP4, CDH11, PFKFB3, NVL, SQSTM1, LCN2, CLIC5, CYP1B1, ADAMTS1, SERPINA5, FGB, COPG1, SLC2A6, LAMP5, JMJD1C, AEBP1, TM4SF1, GAB2, COL16A1, IFIT3, PRSS23, TNNT1, MVP,
DCN, THBS2, STC2, EGR2, RTN3, AREG, IGF1R, JUP, TTC39A, PHLDA2, JMJD6, PDZK1IP1, CHST15, CHD4, AGR2, NARS1, CTBP2, GUSBP3, COL5A2, MMP1, AHR, COL10A1, FGG, TIMM17B, SOX4,
MYO6, ZEB2, COMP, ARHGAP29, PPFIBP1, NPIPB3, STK38, DYNLL1, ZFHX4, NUTF2, SUPV3L1, EPHA2, KIF1A, OAS3, IRF7, KLF6, SPATA20, MTUS1, KRT7, NID2, NEAT1, KLK7, ASNS, FUT1, PLK3,
SAR1A, CRYAB, ATP8B1, TBC1D8, DDX3X, INHBB, RHOD, SRC, LGALS3BP, KLK6, HSPB8, TIPARP, UBE2L6, NAV3, CXCL1, SMAD3, GLA, TRIP6, PPT2, SPINK1, DCLK1, TNFRSF10B, NUPR1, TCN1, RABGGTB,
CCNL2, PLXNB2, FOXD1, TPM1, GNL2, AKAP9, CLIP2, LRRC15, HTRA1, PLPP2, CTSA, SLC7A5, WT1, IFIT1, FHL2, DNAJB1, CLTB, PLEKHM1, TXNRD1, VPS4B, WSB1, SKIC2, MATN2, TES, WWC1,
FUT8, H2AC6, SLC4A2, HPSE, NOTCH2NLA, PDGFRB, MEG3, AOPEP, DDAH2, FBXO2, ALDH3B1, SLC20A1, FBXL12, FLRT3, CST6, GSE1, VTCN1, IFRD1, PPIF, TUBA4A, CCND1, WASL, RGS2, ANXA9, RGS4,
DEGS1, CDR2L, MCM2, KLK11, LMNA, PRKAR2B, CEACAM5, EPS8L1, PNMA8A, CTSL, NBEA, KRT14, INA, MAP7D1, NR0B1, IER5, CHRNA3, AGO3, RPL10, FZD2, PDHX, DMXL2, ZNF160, IRS1, STX3

Decreased expression (248):
FABP7, RPS4Y1, SPARCL1, LYZ, TMEM158, TMT1A, PRKD3, CPVL, HERPUD1, SLC6A8, FABP1, ACAT2, LTF, HLA-DRA, CTSS, HLA-DPA1, FHL1, EPAS1, CADM1, GYPC, CD74, CD302, COPS7A, CCR7, DCXR,
SPRED2, SFRP1, A2M, RAD23B, AGA, KRT20, TXNDC9, CRYL1, SPARC, FZD6, GPC3, CAMK2N1, AKAP7, CD48, GPM6B, RNPS1, STOM, KLRB1, CLCA1, DHRS11, DCK, NDFIP1, GGH, IQGAP2, PBX1,
GARS1, USP14, CST3, PITPNC1, SOSTDC1, PRDX2, NUDT9, DEFA5, TSPAN6, DNASE1L3, CSRP3, ZBTB18, CD2, OIP5, PIP5K1B, TMEM38B, DAZAP2, SELENOP, OLFM4, CORO1A, KDM5D, TSPAN7, CD59, SPINK4, ITM2A,
UQCRC2, ACP6, LY75, MAD2L1, C1orf115, FBXO11, APOA2, SLC37A4, TBX3, ATP8A1, UGT2B28, SORL1, NRN1, MS4A6A, CHRDL1, HEY1, FXYD6, UGP2, CEL, PHB2, CNR1, UNC45A, TMEM106B, HHEX, WFDC1,
TBC1D31, FMO5, IL13RA2, MAN1A1, DMD, FZD5, MLH1, RNASE6, IL2RG, COQ2, BCL11A, PDE2A, SPTSSA, MDFIC, FGFR3, PDE4B, SLC25A15, RAB27A, MRPL39, FAR2, UGT2B17, RBM38, GSTA4, GPD1L, RHOB,
UGT2A3, NEK2, IGFBP5, SERPINA1, H1-10, ERAP2, CETN2, DLGAP5, SVIL, HADHA, PAQR3, DEFA6, MRTFB, FKBP1B, FASN, NRGN, SI, FOXG1, NUP37, RMND1, PTCH1, CLIC2, CCNB2, CD3E, ASF1A,
EDN3, HACD1, USP13, SV2A, BCL11B, AK4, BIRC5, CXCL12, AHSG, HAUS4, MAL, ISOC1, ATG5, GIPC2, ITGA6, DIXDC1, ID1, IRF2, GALNT12, SINHCAF, INSIG1, DLK1, TMEM268, PARP16, CD9,
GJA1, MAT2B, HGSNAT, GSTO1, CXCR4, SERPINA7, IL33, LTA4H, NCAPH, SMARCA1, THYN1, DUOX2, IL27RA, CEP68, PIP4K2A, IRF8, PDE8B, PRR7, RGS10, ABCB1, LPAR6, SLC16A1, NIBAN1, CD27, MSH2,
GNAQ, FGF13, RPA3, MTTP, CTSK, CLCA2, MAOA, SLC2A3, GYG1, SLC26A3, UBE2N, GNAI2, CHI3L2, SALL1, RAD51AP1, CCK, SLC4A1, PLPBP, EIF1AY, GTPBP8, IMPA2, LAPTM5, ERLIN2, TMX1, SPCS1,
EAPP, ARHGDIB, PRUNE2, ZFP36L2, MREG, TCEAL1, SLC2A9, LCK, GLB1L2, ANXA6, AMD1, ZHX2, PKIG, SLC25A6, CBR3, TFB1M, COMMD8, NANOG, ISCA1, NCOA1, VOPP1, ADAMDEC1, GNAO1

Link: https://ncbi.nlm.nih.gov/gene/6564
